# BRD-K76694128_DCC-2036_HCC515_24_h_0.04_um

Organism: Homo sapiens
Source: Harmonizome dataset LINCS L1000 CMAP Signatures of Differentially Expressed Genes for Small Molecules
Set type: small molecule perturbation
Association: gene-small molecule associations by differential expression of gene following small molecule perturbation
Measurement: gene expression by L1000 assay

Increased expression (63):
- KIT (KIT proto-oncogene, receptor tyrosine kinase)
- ANXA5 (annexin A5)
- CXCL13 (C-X-C motif chemokine ligand 13)
- FOSL1 (FOS like 1, AP-1 transcription factor subunit)
- ANK2 (ankyrin 2)
- MNDA (myeloid cell nuclear differentiation antigen)
- MYBPC1 (myosin binding protein C1)
- CILP (cartilage intermediate layer protein)
- THBS4 (thrombospondin 4)
- ARHGAP29 (Rho GTPase activating protein 29)
- RAPGEF2 (Rap guanine nucleotide exchange factor 2)
- ADAM19 (ADAM metallopeptidase domain 19)
- PABPC4 (poly(A) binding protein cytoplasmic 4)
- G0S2 (G0/G1 switch 2)
- PTHLH (parathyroid hormone like hormone)
- 1060P11.3
- SOX9 (SRY-box transcription factor 9)
- FBP1 (fructose-bisphosphatase 1)
- GASK1B (golgi associated kinase 1B)
- SPRY2 (sprouty RTK signaling antagonist 2)
- HOPX (HOP homeobox)
- RGS2 (regulator of G protein signaling 2)
- FBN2 (fibrillin 2)
- BDNF (brain derived neurotrophic factor)
- LAMP5 (lysosome associated membrane protein 5)
- CDA (cytidine deaminase)
- ALDH2 (aldehyde dehydrogenase 2 family member)
- CD44 (CD44 molecule (IN blood group))
- S100A12 (S100 calcium binding protein A12)
- FABP4 (fatty acid binding protein 4)
- CAPN6 (calpain 6)
- ITM2A (integral membrane protein 2A)
- SLC7A7 (solute carrier family 7 member 7)
- PHLDA1 (pleckstrin homology like domain family A member 1)
- WWTR1 (WW domain containing transcription regulator 1)
- STX1A (syntaxin 1A)
- ADA2 (adenosine deaminase 2)
- DNAJB6 (DnaJ heat shock protein family (Hsp40) member B6)
- DFFA (DNA fragmentation factor subunit alpha)
- SYT1 (synaptotagmin 1)
- NAV3 (neuron navigator 3)
- ENC1 (ectodermal-neural cortex 1)
- CXCL1 (C-X-C motif chemokine ligand 1)
- SLC5A3 (solute carrier family 5 member 3)
- AMIGO2 (adhesion molecule with Ig like domain 2)
- NR2F2 (nuclear receptor subfamily 2 group F member 2)
- FLRT2 (fibronectin leucine rich transmembrane protein 2)
- HAPLN1 (hyaluronan and proteoglycan link protein 1)
- PLEK2 (pleckstrin 2)
- EREG (epiregulin)
- SEMA3C (semaphorin 3C)
- NEFL (neurofilament light chain)
- EFNB2 (ephrin B2)
- POPDC3 (popeye domain cAMP effector 3)
- SERPINB2 (serpin family B member 2)
- EEF1A2 (eukaryotic translation elongation factor 1 alpha 2)
- JUN (Jun proto-oncogene, AP-1 transcription factor subunit)
- OGN (osteoglycin)
- EGR3 (early growth response 3)
- BASP1 (brain abundant membrane attached signal protein 1)
- GALC (galactosylceramidase)
- DUSP6 (dual specificity phosphatase 6)
- KLF4 (KLF transcription factor 4)

Decreased expression (50):
A2M, ADD3, ALDH3A2, AQP3, C2CD5, C3, C5, CAPN1, CCNB2, CD74, CDC45, CFB, CLTB, CP, CPA3, CPB1, CXADR, CYB5A, DIPK1A, DNTT, EPHX1, FGA, FGB, FGG, GCLC,
GLUL, GPNMB, HLA-DRA, IGL, JUP, LCN2, LEF1, LPAR6, LTBP1, MAP4K4, MMD, MUC1, PRAME, RPS4Y1, SELENOP, SLPI, SPINK1, SQSTM1, TIMP3, TMEM106C, TRIM29, TSC22D3, VCAM1, ZNF274, ZSCAN18
